Gene list: GSE185953_2_v_0_tlr3_human
Species: Homo sapiens
Database: Harmonizome dataset RummaGEO Gene Perturbation Signatures
Description: du145 d7 clone empty vector control /variation vs du145 b9 clone tlr3 overexpression /variation (RummaGEO, )
Study: GSE185953
Link: https://rummageo.com/term-search?q=GSE185953
Set type: gene perturbation
Association: gene-gene perturbation associations by differential expression of genes across RNA-seq samples from NCBI GEO
Measurement: gene expression by RNA-seq

Increased expression (67):
ABCA5 AGFG1 ALCAM ALOX5 ANKRD13A APP ARID5B ARMCX2 ASPH ATF7IP ATOSA ATP8B1 ATRX BCL6 CCDC92 CD44 CDK15 CDKN1C CHIC1 CORO2A CPE CYTH2 DNAI3 DST EFEMP1
ELOVL2 EXPH5 FAM13B FOXL2 FRMD3 GBP2 HLA-DRB3 IL6ST LITAF MYPN NOTCH2NLB NUCB2 OR11G2 PAWR PCDHB9 PHLDB2 PJA2 PPM1L PRMT2 REEP3 RHOBTB3 SAMD14 SCRN1 SEC14L1 SEC14L2
SEC31A SESN3 SGTB SHOC1 SLC25A6 SLCO1B3 SPIN2A STOM TRPM3 TXNDC8 UBE2H UBQLN2 WSB1 ZBTB20 ZNF280A ZNF337 ZNF428

Decreased expression (72):
AGPS, ANGPT4, ANKRD34A, ANXA1, APBB2, APPL1, ATP11A, BCHE, BCL11B, BMP7, BRCA2, BRI3BP, CAPN2, CAVIN2, CCND2, CHEK1, COXFA4L3, CSGALNACT1, DARS2, DENND2D, DENR, DNAJC10, DNAJC15, ECT2, EPCAM,
FAM20C, FCMR, H2AC19, H3-3B, HMBS, INPP4B, JTB, KLF5, KLHL23, KMO, LMO7, LRRC75A, LTAP1, MRPL9, MTARC1, NOL6, NUCKS1, NUF2, P2RX5, PAICS, PDHB, PITPNC1, PLAC8, PPP4R2, RBM26,
RCCD1, RDH10, RUMY4, SACK1A, SARDH, SEMA3C, SEMA3E, SLCO4A1, SLFN11, SLMAP, STC1, TASOR, TGM2, THOC7, TMEM120B, TMOD3, TMPRSS15, TMTC4, UBASH3B, UCHL1, ZNF354C, ZNF551
